TMEFF1
Homo sapiens, Harmonizome dataset CM4AI KOLF21J CRISPRi Gene Perturbation Atlas

transmembrane protein with EGF like and two follistatin like domains 1 (NCBI Entrez Gene Database, 8577)

Set type: gene perturbation
Association: gene-gene perturbation associations by differential expression of gene A following perturbation of gene B
Measurement: gene expression by RNA-seq

Increased expression (268):
ABCC9, MTTP, DSG3, PAX6, LILRB5, NEU4, GPR22, TNIP3, SLC39A4, SFTPB, PCDH8, CACNB3, C9orf152, GJB5, CCL5, SOX1, TXLNB, CHRNG, ZNF492, IGFL2, BSND, EGFL6, OR2A42, PNMA6A, PON1,
UNC13C, TOMM20L, NLRP10, TMEM217, KCNE1, PITX2, PRG2, ISLR2, DBH, CD226, ASCL5, IL17C, PAPSS2, AHSG, KCNK16, ANGPTL5, TAS2R42, ABRA, WAS, DPPA3, DLL4, SPINK13, B3GNT8, BFSP2, MPL,
SP6, ABCA4, PRDM1, OR6J1, TLDC2, MIXL1, POU5F2, COL20A1, SAXO5, MYOCOS, IRAG2, GBP6, GBP1, AANAT, STMN4, SMLR1, WDR64, CSNK2A2IP, PIRT, SYT15, WDR93, PMIS2, PLAAT4, TEX51, THSD8,
SPMIP3, CFAP97D2, OR52P1, H2AC1, TEX46, GSTT4, CHCT1, ATP5MGL, CALHM5, NSG2, SOAT2, IL16, MOV10L1, VIP, OASL, PCDHA6, ZNF436, RS1, EFHB, LOC390937, TAS2R39, FAM3D, SYCP2, SIX2, TMPRSS11A,
TEX101, CLEC3A, WNT9B, GPR83, FRK, PLEK2, TARM1, ALG10B, MIA, GGACT, ZIC4, NR1I2, SLC22A25, DSG1, ELF4, GRIN1, CYP1A1, KLF4, KLF5, LY6G6D, RIBC1, CAMK2B, CLEC1A, CALHM1, FAM177B,
NIPAL4, MSMP, AQP6, RNF112, HFE, KCNA6, EXTL1, ERVV-1, AMIGO1, RAD51AP2, EFCAB9, KLHL1, BTNL8, SLC11A1, SEL1L2, RGS4, PDZRN4, LRRK2, PDCD1LG2, GPS2, CWH43, ANKRD53, HK3, ZGLP1, CD200R1,
SLCO2B1, CYP26B1, NTN5, TREH, ALDH3B1, ENTPD3, LHX5, SLC38A3, C22orf42, DRD3, SLC38A8, TP63, MS4A7, ITGB7, CNTF, SYTL4, OR14A16, CPA2, BTG4, WBP2NL, NNMT, POTEI, AMER2, EPO, TMEM86A,
SLC36A2, BIN2, TRAM1L1, IL10RA, GOLGA8K, GSDMC, PTCRA, EPN3, KCNJ8, NUTM2B, HTR4, ABCA13, GDPGP1, ALAS2, CYP2C19, POTEF, MYF6, CCNA1, AKR1B15, ZSCAN4, APLNR, CNGB1, KRT13, TMEM255A, STRC,
NACA2, C22orf31, FBXO15, TMPRSS12, FRMPD2, SLC25A33, COL5A3, DYNLT5, CTU1, SLC30A3, STRADA, ENHO, GPRIN3, PTPRB, TMC4, MXRA8, PBXIP1, AMACR, PLPP7, SLC37A1, MROH9, NBPF14, LGALS9, NTRK3, TMEM60,
IMMT, FKBP14, CDS1, DDX49, N4BP2L1, ZMYM6, STT3A, DUSP9, TFF3, MALSU1, FAM131A, ID2, KANK3, AURKC, GRAMD2A, SERPINI1, STX19, MLIP, SUMO4, MESP2, SP1, PGBD1, PRKCA, GOLGA6L7, S100Z,
RRAGA, CRHR2, ZNF93, GABRQ, FBN3, SCN5A, KIAA0586, BSN, ZBTB6, ELL2, CCDC186, MFN1, COMMD7, ANKRD36C, ANXA2, PPFIBP1, MFSD8, RUFY3

Decreased expression (100):
- VCX (variable charge X-linked)
- PLCXD3 (phosphatidylinositol specific phospholipase C X domain containing 3)
- COL7A1 (collagen type VII alpha 1 chain)
- PLEKHG7 (pleckstrin homology and RhoGEF domain containing G7)
- CD5 (CD5 molecule)
- BTN3A2 (butyrophilin subfamily 3 member A2)
- SPATA32 (spermatogenesis associated 32)
- NXPH3 (neurexophilin 3)
- G3BP2 (G3BP stress granule assembly factor 2)
- FGF18 (fibroblast growth factor 18)
- VSTM2A (V-set and transmembrane domain containing 2A)
- ANXA9 (annexin A9)
- NPSR1 (neuropeptide S receptor 1)
- NATD1 (N-acetyltransferase domain containing 1)
- PTGER3 (prostaglandin E receptor 3)
- BTBD17 (BTB domain containing 17)
- MAMDC4 (MAM domain containing 4)
- KLHL6 (kelch like family member 6)
- APP-DT (APP divergent transcript)
- HLA-G (major histocompatibility complex, class I, G)
- CYP3A7 (cytochrome P450 family 3 subfamily A member 7)
- RIN2 (Ras and Rab interactor 2)
- TMED6 (transmembrane p24 trafficking protein 6)
- DNAI7 (dynein axonemal intermediate chain 7)
- SLC9C2 (solute carrier family 9 member C2 (putative))
- IGSF23 (immunoglobulin superfamily member 23)
- STK33 (serine/threonine kinase 33)
- TNPO3 (transportin 3)
- RNPEPL1 (arginyl aminopeptidase like 1)
- FZD8 (frizzled class receptor 8)
- TUFT1 (tuftelin 1)
- RNMT (RNA guanine-7 methyltransferase)
- SPDYE16 (speedy/RINGO cell cycle regulator family member E16)
- RIPOR1 (RHO family interacting cell polarization regulator 1)
- SVOPL (SVOP like)
- SCN2A (sodium voltage-gated channel alpha subunit 2)
- SMARCD1 (SWI/SNF related BAF chromatin remodeling complex subunit D1)
- TP53I11 (tumor protein p53 inducible protein 11)
- H2BC21 (H2B clustered histone 21)
- ANP32E (acidic nuclear phosphoprotein 32 family member E)
- SHISAL1 (shisa like 1)
- TMEM102 (transmembrane protein 102)
- RFX4 (regulatory factor X4)
- PTPRK (protein tyrosine phosphatase receptor type K)
- ANKLE2 (ankyrin repeat and LEM domain containing 2)
- VIL1 (villin 1)
- SLC24A4 (solute carrier family 24 member 4)
- TLR3 (toll like receptor 3)
- CYB5R1 (cytochrome b5 reductase 1)
- FAM185A (family with sequence similarity 185 member A)
- ZMAT1 (zinc finger matrin-type 1)
- PPP1R3F (protein phosphatase 1 regulatory subunit 3F)
- PNKP (polynucleotide kinase 3'-phosphatase)
- TMEFF1 (transmembrane protein with EGF like and two follistatin like domains 1)
- HEATR4 (HEAT repeat containing 4)
- ZNF160 (zinc finger protein 160)
- PIGK (phosphatidylinositol glycan anchor biosynthesis class K)
- TRMO (tRNA methyltransferase O)
- ACADSB (acyl-CoA dehydrogenase short/branched chain)
- ING1 (inhibitor of growth family member 1)
- CCT2 (chaperonin containing TCP1 subunit 2)
- CTSZ (cathepsin Z)
- BCDIN3D (BCDIN3 domain containing RNA methyltransferase)
- CAV2 (caveolin 2)
- RBL2 (RB transcriptional corepressor like 2)
- TACC3 (transforming acidic coiled-coil containing protein 3)
- GLRA2 (glycine receptor alpha 2)
- TBC1D10A (TBC1 domain family member 10A)
- CAVIN4 (caveolae associated protein 4)
- NUP85 (nucleoporin 85)
- PLEKHA6 (pleckstrin homology domain containing A6)
- APC2 (APC regulator of Wnt signaling pathway 2)
- KCNJ3 (potassium inwardly rectifying channel subfamily J member 3)
- CASD1 (CAS1 domain sialic acid O acetyltransferase 1)
- DHRS7 (dehydrogenase/reductase 7)
- TCEAL9 (transcription elongation factor A like 9)
- GRK3 (G protein-coupled receptor kinase 3)
- ELF3 (E74 like ETS transcription factor 3)
- RAE1 (ribonucleic acid export 1)
- LUC7L2 (LUC7 like 2, pre-mRNA splicing factor)
- GAB2 (GRB2 associated binding protein 2)
- RBM28 (RNA binding motif protein 28)
- SCARB1 (scavenger receptor class B member 1)
- DNAH5 (dynein axonemal heavy chain 5)
- CENPS (centromere protein S)
- CHRM3 (cholinergic receptor muscarinic 3)
- RARB (retinoic acid receptor beta)
- WNK3 (WNK lysine deficient protein kinase 3)
- ZKSCAN1 (zinc finger with KRAB and SCAN domains 1)
- RPL35A (ribosomal protein L35a)
- OSER1 (oxidative stress responsive serine rich 1)
- PDE8A (phosphodiesterase 8A)
- GABRA3 (gamma-aminobutyric acid type A receptor subunit alpha3)
- CRLF3 (cytokine receptor like factor 3)
- PFKP (phosphofructokinase, platelet)
- ADGRL1 (adhesion G protein-coupled receptor L1)
- GNG2 (G protein subunit gamma 2)
- PPP1R26 (protein phosphatase 1 regulatory subunit 26)
- KDELR1 (KDEL endoplasmic reticulum protein retention receptor 1)
- USP8 (ubiquitin specific peptidase 8)
